SHMT2
Homo sapiens, Harmonizome dataset LINCS L1000 CMAP CRISPR Knockout Consensus Signatures

serine hydroxymethyltransferase 2 (mitochondrial). This gene encodes the mitochondrial form of a pyridoxal phosphate-dependent enzyme that catalyzes the reversible reaction of serine and tetrahydrofolate to glycine and 5,10-methylene tetrahydrofolate. The encoded product is primarily responsible for glycine synthesis. The activity of the encoded protein has been suggested to be the primary source of intracellular glycine. The gene which encodes the cytosolic form of this enzyme is located on chromosome 17. Alternative splicing results in multiple transcript variants. [provided by RefSeq, Oct 2009] (NCBI Entrez Gene Database, 6472)

Link: https://ncbi.nlm.nih.gov/gene/6472
Set type: gene perturbation
Association: gene-gene associations by differential expression of gene A following perturbation of gene B
Measurement: gene expression by L1000 assay

Increased expression (249):
IGFBP2, CXCL14, PALLD, IFIT1, MNAT1, CA2, XIC, SATB2, CLCA1, VCAM1, NUSAP1, HSPA2, SVIL, TNFSF10, CAST, SLC25A13, EFHD1, IFI27, NRN1, ESR1, CHP1, IARS2, PIP5K1B, HERC5, SPINK4,
CEACAM5, NAT1, TOMM20, MMP11, TUBB2A, SLC47A1, IGFBP4, PIGR, EXT1, COL18A1, DEFA5, SYT1, NR2F2, PTPRZ1, RCN2, MAGEA3, AQP3, AOC1, KRT5, RBM34, CCDC47, ZG16, ISG15, GATA3, PBK,
IFITM1, SYNE2, CENPE, RPIA, SULT1B1, COL4A2, VPS28, ACTB, YME1L1, EIF2S3, HTRA1, EIF5A, PLEKHF2, CCNB1, TRPS1, SLC26A3, TDP2, GSTA4, FOXC1, PRR7, RHOB, PCDH9, NTRK2, PSIP1, MAB21L2,
RAD23B, RPA2, EMX2, DLX5, HIRA, PLAT, RASGRP1, IVNS1ABP, PODXL, COG5, NEBL, GPR37, ZFP36L2, CCNA2, PSMD10, IFI44L, PTGER4, KLF4, DEFA6, NOTCH3, CLCA4, CSRP3, RGS4, OLFM4, GJA1,
MSX1, MAP7, LEF1, PDGFA, WFDC1, LAPTM4B, PDZRN3, TNNT1, ACOX2, RSL24D1, AMDHD2, TPD52, PCSK1, KPNA2, COG2, SKIC8, TRIB2, DLGAP5, CD48, GLUL, LAMP5, SI, GGH, GREB1, FGFR3,
RMND5A, CHRNA1, KRCC1, CGRRF1, CDC42EP3, EPHA4, SMC6, NELL1, CA4, UBE2S, ENC1, LRRC19, BPHL, CYB5R1, ABLIM1, MMP10, SOBP, HDGFL3, RPA3, SERPINB4, PTP4A1, ATP5F1C, CHMP5, OIP5, CRIP1,
PPID, MICB, F12, ZNF277, HAPLN1, KIFAP3, PDAP1, DDX60, HMGCS2, RAP2A, CD58, YWHAH, DNAJC7, PLXNA2, DYNC1I1, GPC4, ATG5, HSD11B2, FAM171A1, MX1, SIDT1, SDC2, FABP1, ITGB3BP, DRC9,
FXYD3, PEX2, ARL4A, MYCN, HCK, FAM131A, CYFIP1, IFI6, CELSR2, E2F5, TBXA2R, CHRNA9, PDIA3, SHROOM2, NEK2, CXCL6, GPHN, SLC35A3, FLNA, RPS5, HNRNPL, IMPDH2, SUGCT, ADSS2, COL4A6,
AKAP8L, MMP12, CASP7, RHOA, H2AZ2, ZDHHC6, ZEB1, ADAMDEC1, TARBP1, SERPINB3, SHLD2, PI3, TNC, IFI44, RGS10, MARCKS, TFF3, MTARC2, WAC, CA12, CA8, KRT20, SUSD4, CAPN9, SORBS3,
CDHR5, DYRK1A, SLC27A2, GRIA2, UFSP2, ACE2, CLIC3, IL13RA2, BMP7, SEPTIN11, DMBT1, MAD2L1, ASPM, ARHGEF9, CRIP2, NPRL2, ZDHHC4, UBXN7, KIF11, SNCAIP, TCF12, FBXW2, RCAN1, TLK2

Decreased expression (249):
RPS4Y1 AZGP1 S100A8 PCNA AREG FGG SPINK1 MGLL ZBTB20 AKR1C2 CCL20 RARRES2 IRS2 DHRS2 AKR1C1 KRT8 KRT18 ALB G0S2 HGD FRS2 RNF128 CYP4B1 GPX3 FGA
CHI3L1 SCGB1D2 CXCL2 MB ETFB ACSL1 RAB13 ADGRG2 RELN C3 LYZ APOD AHNAK2 SST ZNF432 TNFAIP8 CLDN1 TUBA4A TRIB3 SLC38A1 TMEM45A CPE ARHGAP29 FGB HSPB8
TFPI2 FXYD5 ABCC3 TENT5A PHLDA1 TNFRSF10B DDX21 CD99 KRT7 YTHDF1 SC5D SLC43A3 SORBS1 RUFY3 SOCS2 GNG11 HLA-DQA1 CLU DEFB1 SLC75A1 IL1R1 CTSG ANGPTL4 CYTL1 GOLT1B
FGL1 PJA1 RBPMS TSPO HOPX APOLD1 MAGED1 F5 CLEC11A FAM111A FTH1 TNFRSF1A ASS1 ARHGDIB THBS4 MET EREG GSPT2 CANT1 C4BPA HSPA1A ASPH ABCC4 ZNF395 TMX4
MBL2 GOLGA8H SRGN PFKFB3 ADIPOQ ALDH1A3 GPX4 TCIM APMAP AHSG CALCA TGFBI NPTX2 ORM1 ACD TIMP3 ATP9A ELK3 MNT EGR2 ALOX5AP ME3 TUBB6 CCL21 FNBP1L
KDSR SNRPB CLDN10 TPSAB1 TIMP1 FKBP11 BLNK MMD TWIST1 MXRA5 TM4SF1 SMCO4 RPS27L SYBU ODC1 TCN1 SIRPA TESC DYNLL1 ELANE GABRE OPHN1 GPX2 CXCL8 FN1
PCCB PPIF LINC00623 NUCB2 UTP14A STAT6 AKR1B1 TARP S100A9 PDE10A SLPI PLA1A RTN1 CEP57 MAN2A1 LIMCH1 THBS2 KDM5D ID2 SCGB2A2 GLS COL4A3 PYGB PMM2 SERPINA1
DUSP2 PLIN1 DUSP4 RNF4 INPP1 C2CD2 STUB1 GDF15 CD36 CD52 CDH1 CDO1 SEC23B GAL ECM1 PTGER3 BCAP31 PHKA2 ALOX15B SH3BGRL3 MPO PPP1R7 RBM47 HSPA6 TTR
CRYBG1 PPP1R9A SFTPB MSN TMBIM1 NDUFB11 EFNA1 APOH PLIN2 SCD5 PSMD2 CES1 P4HTM IGFBP6 ZMYND8 MSRB1 DCN PFKP NOP56 CHMP4A POLR2D CTSL LTF EIF1AY SEC16A
CD320 CRP SLC2A3 DAPK1 HSD11B1 ARSL SELENOP REC8 PSMB5 TUFM ACADVL CYRIA RND1 MKNK2 KLF5 DMXL1 EGFL6 PPP4R1 LGALS3BP JADE3 FKBP2 TM4SF4 GTF3C1 TSC22D2
